BRD-K07300437
Homo sapiens, Harmonizome dataset LINCS L1000 CMAP Chemical Perturbation Consensus Signatures

Set type: small molecule perturbation
Association: gene-small molecule associations by differential expression of gene following small molecule perturbation
Measurement: gene expression by L1000 assay

Increased expression (243):
NPTN, RPS4X, RPS24, REEP5, GADD45B, SRF, TM9SF2, ERBB4, N4BP2L2, RPL30, RPS23, NFRKB, STEAP1, RPL21, RPL7A, POF1B, SLCO1B3, AGO4, KCNJ6, RPS18, DLGAP2, KCND3, TUT7, SERINC5, RPS14,
CEP72, NEO1, NAA50, GPRASP3, PDLIM5, CYP4F3, RUSC2, RNF111, USP1, RPL27, CBFA2T2, STIMATE, PILRB, COL11A1, FOXJ2, PIK3R5, ABCC8, MICAL2, NCOA6, MORC2, RTF1, AVEN, ANKRD36, NOL4, RPS10,
ARHGAP26, SMARCA2, STK38L, GABRA5, VTCN1, UBE3A, SNX27, RPSA, HGD, DNAJB12, PPP2R3B, USP3, BTF3P11, MAP2K1, SH3BP4, NEK4, KCNB1, ZC3H13, MTREX, BRD1, KANK1, TREM1, PHF20L1, ALDH5A1, MYO5A,
PGAP4, RPL23A, ZNF281, EIF3H, SV2B, STXBP5L, RPS15, RPL39, KIF13A, PWWP3A, CNOT4, VPS54, ATF7IP, RAB3GAP1, RPLP1, SYNGR1, MAP2K4, DPF1, R3HDM1, UPF3B, CPSF7, BCL2L14, LIMK2, RPL37, RASAL1,
CNKSR2, DCX, PIAS1, OR11A1, TRIM27, ARHGEF10L, SESN1, SLC35E2B, ZNF692, UBAP2, CAB39, NTNG1, TDRD3, ACTR3B, FBXO41, DGKB, FAM3C, PDS5B, ADNP, IFFO1, AP3B2, CELSR3, BID, RBM41, FPR2,
MORF4L1, SLC7A11, STARD7, KPNA1, BTBD8, MMADHC, ATRNL1, EDDM3B, BICRAL, RFPL1S, USP25, EML3, RNF6, LMO7, RYR2, GFPT1, HSD17B1, BRS3, ANKH, SLC30A3, RAD54L2, MEPE, RFPL3, OR7A17, SIM2,
CNOT6, EI24, KCNN2, NSMAF, NAXD, RPUSD2, MYO5C, ATXN10, INTS8, AQP9, HAL, KCNJ4, RCOR1, ATP2B2, SND1, MOK, MFSD1, DCP2, LRRC47, FOSL2, CLASP1, YTHDC1, MYT1L, REG1A, BANP,
RPS13, TRIM26, RPL37A, PVT1, ACTL8, TOP2B, NOTCH2, AKAP17A, RUBCNL, ZNF204P, RRAGA, CHRM2, PDXDC1, PAGE4, RPS3A, BAHD1, ATOSB, RRP1B, DPP8, OBI1, LRIF1, ESRP1, CDC42EP3, TULP4, CADPS2,
NXPH3, TDP2, CRISP1, ADAM22, PATJ, DEPTOR, SERPINB7, ADAP1, BECN1, EPHB6, BSN, NDST3, TSPAN8, NUP133, CSF3R, CALB1, MAML1, FAAH, NUDT11, DNMT3L, DYRK1A, RBM4, DAPP1, REEP4, SF3B3,
PLXNB3, SLC12A1, SON, RNF103, APBB3, CYP2E1, UBE2Q1, CLC, THOP1, PRDM10, CDK5RAP1, MLLT3, PAX6, CUX1, LINC02249, PPM1B, PARP6, PARP2

Decreased expression (220):
CXCL14, MAL, ECH1, VIM, TNIP2, DBH, EMID1, USP14, SEPTIN9, CSRP2, ECI2, RYR1, LAGE3, KCNC3, HPSE2, ACAT1, GSN, CNGB3, DDAH2, MCAM, BIN1, F2RL2, FAM3A, EMP3, CLU,
CHI3L2, SUB1, EGFR, RPS6KA1, DEFA6, UCK2, PHYH, CD3D, PSEN2, PGRMC1, ACAP1, APOE, TRIOBP, PMP2, AMD1, TRAF1, PLEKHA4, STAB1, PXMP2, CNN3, PLPP3, SLC28A1, CLEC3B, P2RX4, ARL2,
PTPRCAP, CPED1, ALDH1A3, ADAMTS8, STX18, SIGIRR, ENOSF1, SAP30BP, NME7, MPG, PDLIM4, POLR3D, EIF4A1, SERPINB6, PRKAB1, PHB1, CCL2, LSM4, MYL6B, ICAM3, CD63, CSF1, TMPRSS11D, TRAF3IP2, IL6ST,
GATC, GPR20, LAX1, QPRT, NME4, GEMIN7, LTBP4, BEX4, STAC, CCL19, MAFF, LMAN1L, EIF2B1, ADCY3, COTL1, CD34, CIB2, CXCR4, ARFIP2, TLX2, MEOX2, TEAD1, LPAR1, ICAM1, CISD1,
PCBD1, KCNG1, HTR5A, ATF6B, P3H3, UGCG, PLAT, LIMA1, SSX3, RHCG, CYP26B1, FAM107A, GBA3, FSHB, DPH5, FIBP, ARL6IP4, IER3, PMP22, EYA4, FBN2, RENBP, CCL21, ESPN, PROS1,
RPL39L, SCN5A, POP5, EMC6, KANK3, MATN1, TAF10, PECR, EBF2, MVP, MAPK3, BANK1, CUEDC2, ALDH1A2, PTPN6, MADCAM1, SLC22A7, RBMS3, USE1, GDNF, SLC16A8, SDHA, PNMT, BDH2, ECHDC3,
UBL4A, ADCYAP1R1, HOXB7, ELP3, RAP1GAP, NUP88, LGALS3BP, SACS, GNG12, KLF2, NES, LAPTM5, SLC52A1, UBA6, TUBB2A, RET, C1orf54, BAG1, HSPB6, CSF3, GIMAP5, PLTP, HRH2, ANGPTL7, LITAF,
SLC25A11, ITIH5, RAB8A, PAMR1, EFEMP2, PDE3A, PSMC4, PRKCD, SDHAP1, RAC3, TRPC2, OGFOD1, OPA3, HSPB8, CNIH3, ZNF385D, MAP4K1, MPPE1, LHX5, TBX10, CHPT1, PIH1D1, TMEM140, CDKAL1, HOXA5,
ECI1, A4GALT, NME3, CNR2, SLCO2A1, APOO, FLT3LG, RAMP3, ABCB9, PSMB10, HEY2, SNRPF, PROM1, SELENOW, GZMM, NDUFAF4, DPM2, STEAP1B, UBE2NL, CLIC1
